Perturbed factor: GATA4 (DataSet_03_107)
Species: Homo sapiens
Database: KnockTF
Method: differential expression after knockdown or knockout of a transcription factor or cofactor; direction is not given

Most changed genes, in the source's order (500):
LOC253573, KLRC4, CYP27C1, OR10A5, EXD1, CPN2, CNTN3, TGFBI, MMP21, TMEM100, PNOC, STX19, ONECUT1, GLYATL1, FABP2, PIGA, DKFZp434L192, DBIL5P2, TMSB15B, CHGB, IFNA1, ID2B, LPAR4, RFPL1, STAT4,
EDARADD, ZNF423, P2RX1, FRRS1, CAGE1, CRYGB, CD1D, CYS1, ASB5, DCAF12L1, SPACA3, NME5, RACGAP1P1, SNAI2, MEFV, ULK1, TSPAN11, NOG, SOSTDC1, NLRP5, GRP, REG1CP, LOC100288570, CFAP90, ADAM3A,
DEFB129, GBA3, HOXC5, DLGAP2, AGBL1, GLI4, IL17F, SCN1A, TDRD6, IP6K3, IGLL1, OR1D5, PLEKHG7, MAGEA12, CD226, CDR1, TBX22, TECRL, LINC02860, KRT32, TXNIP, TMEM132E, GTF2A1L, PRG4, SGCZ,
CDH12, CD34, MNDA, KASH5, MGC27382, UMOD, SUSD5, KCTD4, GRK7, ABCD2, MMP26, ARMCX2, PCDHGB7, PRICKLE2, CNDP1, CCDC158, BTBD18, LCN1, CYP2C19, HBBP1, COLEC11, LIM2, FIGLA, DYDC2, SLC39A12,
DMRTA2, TAS2R8, SPATA46, SLC6A1, C10orf55, SSTR5, FAM178B, TERB1, TYRP1, TTC29, CYP7A1, RPS4Y1, DEFB114, HYDIN, CCR3, LOC100133920, NOD2, MYL1, KRT82, WFDC3, CST5, KCNU1, FRMD7, NTNG2, C17orf78,
OR6B1, ANP32D, FMR1NB, PROP1, LHX8, KAAG1, IL12RB2, IL25, MLC1, NDST3, GBX2, MKRN3, KCNA5, PGLYRP3, PTPN13, MYOM2, WNT1, SLC2A2, TPSD1, TTC36, C16orf89, IRGC, LUZP4, PDZD7, SFTA3,
APBB1, OLIG1, MAEL, REDIC1, SNORA78, SLC17A8, IFNA2, GABRR2, ZNF76, ZNF257, NCKAP5, JCHAIN, MMP13, FGF8, ACTL9, FAM169BP, OR2S2, CST9L, TRIM58, C10orf62, TMEM35A, RAB9B, DEFB127, DEFB108B, GRM3,
IFI44L, CSTL1, PROM1, SERPINA7, KDM5D, ROS1, KDR, APOBEC3G, FOXB1, FAM47A, LRRC55, CRHR1, CALY, GPR101, TGIF2LY, ANO3, NDN, CARNS1, IL1RAPL2, FAM81B, LAG3, GABARAPL3, RAI2, OR52A1, AOAH,
SYNPO2L, SLC12A5, PCDH8, ADCY5, FSIP2, SPACA1, TRIML2, ATP8B4, OPN4, FPR1, SPIC, NRG3, SPNS3, FBXO15, CDY1, NDUFS4, GPR61, BMP10, ZNF750, B3GAT1, CCDC69, EMX2, CSF2RB, LOC340357, RGL4,
ACOT6, CEACAM8, DUSP21, ENTPD3, NTNG1, CCL16, PPM1M, AOX2P, KCNJ11, TLR9, CHODL, NRG4, GCM2, KIR3DL1, SLC7A10, SYCE1, CMTM5, C5AR1, SPINK2, GNA14, MMP24, IL26, NPY1R, AIFM3, DSG3,
TULP1, DCLK3, SLC16A9, ODF1, DAPL1, GPR22, HHATL, NPPB, RIPPLY1, ZNF732, EVI2B, KCTD19, RASL10A, MTTP, SYT16, HTR1D, INSL6, UGT2A3, GPM6B, LENEP, OR10H1, FGD5, MFAP5, IL40, ADRA1B,
DNAJA4, INSM2, PATE2, YJEFN3, CHRM2, SPATA1, PLN, DDX25, DCHS1, KCNE1, CSN1S1, KRTAP4-4, LRRC2, SOHLH2, OR1G1, STARD8, TSPYL6, SPZ1, CCDC190, TFAP4, OTOS, KEL, LILRA6, CDH9, MS4A14,
ASB16, PALM2AKAP2, TMEM119, DSCR8, CD14, TMEM26, BAALC, GPR75, TAS2R39, GH2, SERPINB3, RBPJL, MYOZ2, PARP3, SPRR1B, SPOCK1, FLG2, FAM187B, CLCA4, TRIM72, PRRG3, LIPF, TSGA13, PCDHGC5, GLUD2,
TMEM145, PROK1, ARRDC4, P2RY4, SPDYA, PRSS33, GBP4, ATP1B2, BST1, MEIS3, LRRC31, CTSG, PRSS37, GC, ARHGEF6, IGLON5, AIRE, DGKK, CDH13, PDE6H, GUCY2F, WFDC11, PSG11, ANKRD30B, UGT2B15,
KIAA0087, KRTAP2-1, TBC1D28, CPB2, RRN3P3, CD180, NKX2-3, TEX12, SRGAP2, OMD, MGC16025, FRMPD4, TMEM132D, MAGEB1, RBM20, HTR2B, OIT3, LRFN2, TNFRSF8, RXRG, KCNB2, CTAGE11P, DNAI3, GJB6, APLN,
HMX2, MIR4313, GYPC, GLTPD2, GPR174, SIAH3, CRTAM, SALL1, RBM46, NLRP8, ZNRF4, MMP10, TPSB2, SCN7A, TMEM151A, KRTAP9-9, LIX1, NELL2, CETN1, ADGRE2, BAHCC1, CRYAA, GPR146, SPP2, TMEM130,
GRM8, PLCZ1, SUGT1P3, LHCGR, SUCNR1, KRTAP4-7, CLEC3A, UGT2B17, GAL3ST3, CFP, TEX56P, DGCR5, IGSF5, DAGLA, LOC1720, KIRREL2, PCBP3, GFRA2, LRRC32, INSC, GALR2, NKAPL, DPEP3, ARHGAP6, MCTP1,
ZNF876P, LDOC1, UNC119, F2RL2, NPHS1, CHADL, KRT72, PI15, DDO, AMBN, NOX3, IRGM, SNX29, CPA1, FOSB, MYH4, RAB40A, RGS7BP, LRRIQ1, CACNG7, VN1R2, RRAD, CAPN11, VAT1L, HOXB8,
FAM9A, ITGAL, CASQ1, KLRF1, LOC283856, OR8B8, DCST2, CD160, SERPINB12, CAPSL, ZNF556, LOC148696, GPR84, TET1, TIMD4, GZMM, TAS2R40, HAS1, HCRT, GKN2, C19orf73, OR12D3, SCGB1A1, SCNN1G, HSD11B1,
BEND4, LILRB2, S100Z, MSTN, KRT12, LINC03124, SERPINI2, EFNB1, ATXN3L, MYBPH, GUCA2B, CXorf65, EYS, SYCP1, ALB, LOXL1, TAS2R7, CLNK, RAPSN, TTLL6, ZCWPW1, CNTNAP3, PLIN4, MYOM1, INMT
